# UQCRH

Organism: Homo sapiens
Source: CM4AI KOLF21J CRISPRi Gene Perturbation Atlas, Harmonizome

Up-regulated genes (264):
MS4A13 OSBPL11 FOXA3 TAFA2 IFITM2 MFAP5 ELMO3 RASD1 IGDCC4 OR14A2 GNL3 SH3TC1 PLVAP FXYD5 GRAPL TDRP HPRT1 RAD1 NOTCH2NLB ENPP3 CLIC5 ASL CFAP119 BMP5 MIOX
GSTA1 TDRD9 HRAS NIBAN3 KCNH7 TEX9 ZNF813 TMPRSS11E BCL2L15 NUGGC FGF21 PGGT1B GABRR1 ACP4 TAS2R50 HCST NHLRC4 C1orf162 ZAN P2RY8 ZFP92 C20orf202 MPDZ MAP2K5 SLC25A31
FAM222A SLC36A3 CD6 H2BC1 FYB1 FBXL16 RCE1 DNAAF8 TBX22 TNFSF4 CDT1 FOXL1 CDH17 DEPDC5 SCNN1D SEC14L3 FSBP ZNF436 SUCLA2 NMBR CNR2 ZNF771 GPR139 CDH22 ARHGAP32
OR4D1 HIC1 C10orf67 PTGS1 MYOM2 PDC GOLGA6L7 C5orf46 PCDHB4 GNG8 UGT2B17 ADAMTSL5 TRARG1 PLA1A EN2 SLC22A24 BAAT MYLK2 P2RX7 MCHR2 ADAT3 FGB TSHZ1 C9orf152 ISOC2
TRIM74 NDC1 NAP1L2 BAHCC1 IQCN KLHDC1 F10 PHACTR3 ADAM33 KRTAP9-9 CTTNBP2 THEM6 PRRX1 ZNF722 NAT16 TVP23A ATP5MGL OVCH1 TPST2 MYLK4 LCN10 MAPRE2 NAA11 MLNR ZNF534
SCNN1B CCNI2 RHOJ SIX6 SPDYE6 CFAP47 THSD8 IL27 DNAJC22 HSD3B7 EPC1 CCDC106 NKX3-1 INCA1 PCDH8 ZNF236 TRIM31 KPNA6 GJA5 FMOD ZNF462 PCP4 SLC22A13 CXCR5 NT5C3A
GRIN1 TSPO2 WNT4 DEFB134 ARL5C HPS3 MANSC4 IL22RA1 SYT6 ERN2 COL20A1 FOXA2 HYAL3 MS4A14 ITGAM FIBIN GAS2L2 PLB1 PLSCR1 SH2D4B FABP9 SLC52A1 NWD1 PPP1R3A CDR2
DMP1 SHCBP1L PIGB LCN15 GRAMD2A GBP4 ZNF860 MS4A15 TEX101 SPINK1 AGT SERPINE1 HK3 KCNJ2 PRAP1 IGFL3 SULT2A1 SLC26A4 CD5 PVALEF LMOD3 FAIM2 ARL14EPL PELI3 DENND4C
CEP85L INHBC RSPH10B2 DRC1 KCNQ4 TAS2R9 IL17B DSG1 APBB1IP C1orf87 WFDC8 PCDHGA11 CCDC27 VPREB3 CD79B TMEM86A IMPG1 NRCAM CLEC5A ASB10 ESPNL TCERG1L CFAP45 MRPS12 FAM90A12
HKDC1 ALPG PADI3 GPR149 HPR OPRK1 WFDC13 CALR ST3GAL5 USP49 PPP1R42 B3GNT8 MYO1A KYAT3 SMYD1 NPFF CSAG2 GLRB TIGD6 MS4A4E BEND2 MYBPHL CNGA4 NPPC ADRB2
SLC38A8 KCNK4 RNASE7 CSAG3 GP1BB BMP3 P2RY13 GJA9 ACVRL1 MT1A CYTL1 UNC13C C6orf118 MAEL
